Organism: Homo sapiens
Source: Harmonizome dataset LINCS L1000 CMAP CRISPR Knockout Consensus Signatures
Set type: gene perturbation
Association: gene-gene associations by differential expression of gene A following perturbation of gene B
Measurement: gene expression by L1000 assay

Increased expression (249):
CASP2, GATA3, CADM1, CST3, AMDHD2, SERPINA3, EIF5A, RFC5, GLUL, NRCAM, DNAJB6, NCAM1, S100A8, TGFA, GPX3, HSPB1, BMP4, GPC3, CTSH, RHOB, SSR3, CYB5A, S100A7, ENPP2, CPVL,
PLEKHJ1, BIK, KRT19, P4HB, NR1H2, SERPINA5, LYN, ZNF91, TMEM45A, TBC1D9, EXT1, TIMP3, TACSTD2, CD1E, SNX7, APOA2, SH3GLB2, LUM, PODXL, ATAD2, DYNLL1, APOA1, MAN2A1, STK39, DEPP1,
EIF2S3, PLCB1, SERPINF1, FRY, HLA-DQA1, TNNC1, DNAJA3, LOX, THBS1, AACS, EFR3A, H1-0, AFP, COL18A1, MGP, PHACTR2, HLA-B, NDRG1, GDPD5, SLC6A14, GALNT6, ADM, FGL2, RNH1, TBX2,
PLEKHA5, PPL, SOBP, SERPINA1, GCH1, ALB, ARHGEF3, RFTN1, YBX3, KRT23, SYNGR2, FZD6, EEF1A2, MREG, ASPN, CD1C, CDS1, ZNF652, ERAP2, CA2, GPR37, H2BC5, RAP2A, GUCY2C, ERP29,
TOR1A, AHSG, PGC, WDR7, PLTP, C1orf56, TNFAIP3, KRT6A, ESRP2, ATXN7L3B, SPRR3, FAIM, CHRNA3, RAMP1, RARRES2, FLNB, RFC2, CYB561, HSPA6, PITX1, WSB2, ABLIM1, AZGP1, RHOBTB3, PURA,
DSE, EPHX1, CD74, A2M, SERPINF2, NUAK1, SINHCAF, MTF2, CDK18, ANKRD46, HACD3, EPHA4, CMAHP, LCP1, MCCC2, DAAM1, PCBP2, TMEM259, LGMN, SPAG4, HSPH1, OLFML2A, PDP1, KDELR3, OPHN1,
LGALS2, NIBAN1, HNRNPL, IL1RN, TMT1A, INSR, CD1A, LIMCH1, SNTB1, APOC2, CDK2AP1, DPYSL2, DUS1L, AKAP12, AKIRIN1, ST3GAL5, GLTP, SHTN1, KCTD12, CBFA2T3, CNOT3, RNASE6, ZMAT3, SYNE3, ARF3,
LRRC1, IGFBP5, PAH, ABCC5, PRKCQ, APOB, SREBF1, SAA4, IRAG2, KCNK3, FILIP1L, PLEKHA1, PGAP6, RIMS3, SDC4, CEPT1, KHDRBS3, C3orf52, MYBL2, PLXND1, POLR1D, RGS5, STEAP3, SDC2, RAB25,
UCP2, RNF130, PMAIP1, ACTN1, RPS5, EXOSC4, CPE, PLXDC1, LAMA2, ERGIC2, ADA, PLOD2, TIMM9, RTN2, KLHDC3, IGSF1, TERT, HACD1, RETREG1, ADCY9, IPO13, KYNU, ATP6V1D, ROBO1, FST,
HCK, PSMD6, CD163, FGG, CDH3, CSF1R, CBX6, TTN, OBSL1, PLCG2, FASN, IDH2, SLC25A13, ATP10D, PBX2P1, CNPY3, CTNNB1, PIK3C3, CARMIL1, CLEC2B, MRPL12, ITIH2, AP1G2, ROGDI

Decreased expression (250):
WT1, OLFM4, BASP1, BAMBI, ID4, PCK1, AGR2, NTS, CEACAM6, SRGN, GOLM1, SPP1, PDE4D, ADIRF, GRB7, CDH17, SPON1, LGR4, TM4SF1, CLC, UCHL1, ID2, SLC4A4, PBX1, CAB39,
JCHAIN, BTG3, LAPTM4B, SLC16A4, SERPINE2, ID1, HOXB2, TSPO, PRKD1, KRT7, LGALS4, S100A11, GPM6A, TM4SF20, NETO2, ABCC4, GSTA4, SST, CTNNAL1, GPM6B, TAC1, ODC1, CTSS, TIMP4, FAM13A,
AKT3, CLIC5, RAPGEF2, ARPP19, SAMSN1, LRP4, CEACAM7, KAT2B, CSGALNACT1, PRKCA, TSPAN8, SLC26A3, BCHE, TOX3, NCAN, PSAT1, MUC2, INSL4, NID2, NTRK2, S100P, CYBRD1, PDE4B, SMAD3, KLF10,
NIPSNAP2, SCRG1, MUC16, HEPH, CD59, TSPAN3, FKBP11, ATP10B, TLR4, RUNX3, CXCL11, PLS1, TMEM100, TM4SF4, MET, MACIR, CYP1B1, ADO, CAST, GPR171, SLC44A4, PDK4, TMSB15A, GAS1, DDX11,
CHAC1, PPARG, IRS2, ELF3, JMJD1C, IKZF1, HOXD3, BIRC2, ZNF586, PIP, METTL9, NOTCH2NLA, PRTN3, SI, FXYD5, GGH, SEPTIN10, ANXA3, MT1F, EDNRB, TKTL1, PLCB3, INSL3, GPX2, FRZB,
CTSK, CXCL14, ZNF423, LGSN, PLK1, ITPRID2, CD320, LRIG1, MT1H, CNTN1, HMGB3, PIP5K1B, NFIB, ITGA8, SLAMF7, GMPR, WFS1, SEMA6A, OLIG2, SERPINI1, DEFA4, COL5A2, ABCG2, LPAR1, TIMM22,
KCNJ16, NOTCH1, SLC12A2, KRT20, UFSP2, MMP1, SIRT3, CEACAM5, CTNNA1, MGAM, ARNT2, HMGCS1, IQCK, PDGFRA, SGCB, CYTIP, SDC3, GLOD4, TFPI2, HOXB6, GPRC5B, VCAM1, CTH, KLRB1, FABP1,
LDOC1, FBXO11, CYP3A5, CREM, DOK5, ZEB2, AADAC, RAB9A, FAM171A1, PDLIM1, PRDX4, FSTL1, ACE2, MGLL, B4GALT5, SRPX, TXN, CXCL10, WT1-AS, PRPF4, GPA33, HSPA13, LGALS1, CENPF, LRRC19,
CPNE1, ANPEP, HDC, CCNF, RPL39L, GSTP1, PUF60, RB1CC1, SNAP25, AGTR1, NR4A2, MXRA7, ZG16, PDZRN4, SAP30, SLC3A2, SLCO1B3, HOXB7, CSNK1G3, PCNA, DCHS1, APOD, MAGEA3, SUSD5, PPM1B,
MDK, CCND2, LMNA, IL2RB, RGS20, TMEM255A, FGFR2, GSS, MEIS1, XPO7, PPIP5K2, KCTD9, KRT81, E2F3, ITK, LYPD1, CXCL6, SEC61G, CPS1, TTC33, ANXA13, G3BP2, SORL1, SUCLG2, UAP1

Set: ALDH1A1
aldehyde dehydrogenase 1 family, member A1. The protein encoded by this gene belongs to the aldehyde dehydrogenase family. Aldehyde dehydrogenase is the next enzyme after alcohol dehydrogenase in the major pathway of alcohol metabolism. There are two major aldehyde dehydrogenase isozymes in the liver, cytosolic and mitochondrial, which are encoded by distinct genes, and can be distinguished by their electrophoretic mobility, kinetic properties, and subcellular localization. This gene encodes the cytosolic isozyme. Studies in mice show that through its role in retinol metabolism, this gene may also be involved in the regulation of the metabolic responses to high-fat diet. [provided by RefSeq, Mar 2011] (NCBI Entrez Gene Database, 216)
Link: https://ncbi.nlm.nih.gov/gene/216
